Organism: Homo sapiens
Source: Enrichr library L1000 Kinase and GPCR Perturbations
Set type: genes differentially expressed after knockdown, knockout, mutation or overexpression of the named gene
Resource: https://clue.io/

Up-regulated or higher (300):
CNTNAP3B, PHF3, SDK2, SLC6A11, H2BC3, IL11, GRIK5, DNAH7, PHLDB1, PPIAL4A, APOL5, KLHL9, GPR85, FAM13C, SGK2, AKAP6, PTGS2, PART1, CCNK, HSPG2, ENGASE, H2BC13, AAMP, SLC35F5, TAL1,
FLJ20712, HRH3, RSU1, TEX41, GIP, ABCD4, CYLC1, ZNF419, ST8SIA2, CST8, TAS2R14, VPS39, KCNC3, ZNF529, U2AF2, APOBEC3F, SFRP5, SCAND2P, RPS28, ANKMY1, ADARB2, OR7C1, KCNV2, LOC100287483, AMBRA1,
LOC51145, HS3ST3B1, PLD2, ANKRD55, MAPK8IP3, PDGFB, GPR135, TRIM15, XYLB, PPIA, VPS41, SP4, NUDT7, HMOX1, CRYGC, CABP2, CACNG5, PDE3A, ALDOAP2, CMKLR1, MTMR10, ADAM5, SLIT1, CRYBA1, CA5B,
NOX3, IRGC, NF1, SPACA1, SORCS3, ERC2-IT1, MCM3AP, NOP14-AS1, SIX6, PRO2012, IL33R, DCAF13, GP6, ARL4D, AP4E1, IFNA10, NRG1, POU6F1, SERPINA3, DPY19L1P1, SLC25A14, ATF5, ZSWIM1, LOC100130331, IL5RA,
COL11A2, TNK2, TRIM48, KLK15, PCYT1B, LYPLA2, KCNK7, TBR1, ABCG4, TMPRSS5, FAM120C, TECTA, ULBP1, OR7E24, DKFZP434C153, ITGB1, CIRSR, VSIG10, LOC100131298, TESPA1, SYCE1L, IL17A, DMC1, SHISAL1, ARK2N,
CTAGE11P, GPR32, SOX14, ZNF236, SNW1, KIAA0087, SSUH2, SEC14L3, MTMR8, TAOK2, DIAPH2-AS1, LPAR4, PHF7, DELEC1, PPP4R4, MROH9, DUX1, TCF7, DYRK1A, ANGEL2, ANKS1B, PRDM16, P2RX3, KIAA1654, SLC1A4,
ETAA1, SLCO2A1, LINC01565, ZNF444, CCT8L2, MUC8, GLP1R, LRRC37BP1, PDX1, SOX30, GNB5, POLR2A, IL23A, LARGE1, NECTIN1, PBOV1, KCNC2, CCDC144A, LOC145678, DCAKD, CCDC9, GPR45, OCLM, SNTG2, ZNF385D,
MCF2L2, RIF1, RPL7, SGTA, FSHR, VN1R1, HLA-DOA, MRTFA, CCDC7, CYLD, SQOR, LOC282997, PACC1, RCE1, SPTAN1, OSGIN2, PRDM9, DCAF1, ME2, XIAP, TACR1, LOC284244, TONSL, HKDC1, EIF4G2,
BMPR1B, RNLS, RPS2P45, MTA1, ASB7, H2BC14, TNXB, FBXO4, SNCG, TAAR5, IFNA2, KCNA2, PCDH1, RPS3, GP5, COLQ, CACFD1, H3C1, ROM1, SMIM2, H4C4, SPATA1, GLOD4, PTMS, KCNJ13,
SQSTM1, SLC25A30, RPS4X, ZNF221, IGHA1, PPEF2, AKAP8L, PLCH1, GPBP1L1, EPHB2, HDAC6, ANKZF1, THAP3, ARHGEF15, PIWIL1, ARL14, HEXA-AS1, LRRC75B, DDX27, ITGB3, JPH2, PTPN12, PRAMEF11, STAMBPL1, ADAM18,
FLJ11710, LOC100507630, MYL7, DNM1, RECQL5, CSTF2T, ALOXE3, MYBPC3, CHRNB3, CADM1, RAC2, ACOT11, PIWIL2, CIITA, TUT1, CRYBA4, CDH20, CCR6, DLX6, CFAP410, PPP4R3B, KRT8P12, PIN1P1, QSER1, RFX3,
HNF4A, DRD2, TRBV10-2, MAGEL2, CYSLTR1, DDX6, DSPP, FBXO24, TTLL5, CLCF1, CEP97, MINK1, MATN1, ZIM2, CCL2, TTTY2, HNF1A, ARFIP2, ZBTB40, LOC729799, CDC14A, TLL2, B3GALT1, KIF25, PAPOLG

Down-regulated or lower (300):
HTN1, PSG3, ZP2, DCTD, HSD17B10, DSTYK, DCLRE1B, RPL32, MTNR1A, CYP2U1, SPATA6L, DENND2D, DNMT1, MAP2K7, TCP11L1, ZNF23, ERCC4, MCM5, ADAM12, VPS28, ZKSCAN1, CALCA, HEMK2, SLC4A5, DNM1L,
BRD7P3, PDIA2, CPT2, ATXN8OS, TROAP, VPS26C, RBM41, AGRP, POLR2J, ANTXR1, PLSCR2, SNX29, TMEM109, GOLGA8G, SARDH, PIK3C2G, ZFYVE21, SMR3A, ARNT, PHF24, HTR3A, ICMT, DTNB, ZFR2, GDAP2,
DESI2, MAU2, TUBD1, USP1, C2CD5, TRIP13, SLC14A2, ST7L, METTL8, OR2H1, MASP1, DDO, PDE7B, C1orf174, KIF25-AS1, SLC35E1, F10, SEC63, FEN1, EPS15L1, CDC20, KIF15, RNFT1, UGDH, MMACHC,
KSR1, ZNF771, KIR2DS2, NME6, WASHC4, CDC45, PCNA, PCDHB1, KIR2DS3, SIGLEC8, CCNB2, TRAIP, PAX7, FAM114A2, RPL19, DGKQ, SYPL1, CEP41, LAP3, ISG20L2, DHRS12, XPNPEP3, EMX1, BRSK2, PSMB10,
PPBPP2, VWA7, ECH1, CEP104, RTL10, NOP2, EXOG, FLAD1, ATP6V0A2, TFDP1, PRLH, NR2F6, SBF1, PSG11, GALK1, OR1E1, TMEM177, IL27RA, OAZ3, MTMR1, SLC22A13, HTN3, CYP2C19, SH3PXD2A, ZNF205-AS1,
SMAD9, UBE3C, GNL3LP1, GNPTAB, NCAPH2, NFX1, RPL23A, AURKA, PHACTR4, NOL10, HIC1, FGF22, BTG4, TRIM14, SLC10A1, CCDC30, RFC1, KCNC1, SPINT3, H2AX, FOXE3, TBX1, TNFSF12, QRSL1, PDZD7,
TNP2, CDC25B, AAK1, ERBB3, TTI2, KISS1, PDK2, FAS, MOSPD2, EFR3B, TRPC2, AK2, SMARCAL1, STK38, ZNF44, CRISP1, AMELY, FAM120A, GPX5, HCG4B, SCLY, MROH7, OTOF, PARP1, EZH2,
POU3F3, CDX4, GUCY1A2, TIMELESS, ADAM7, SIM1, SNTB2, LINC01587, DOP1B, H2AZ1, TAF6L, OAZ1, KIAA0408, CDH7, RAB40A, DRD4, BIRC5, CSN2, USP2, FANCA, FBXL4, CHAF1A, GPS1, RAN, NPY6RP,
ASB8, OXT, DCAF7, CAPN11, MTNAP1, ZIC4, KIR2DL3, ZW10, EPM2A, ALLC, TAS2R7, SMC4, TBX5, ZNF696, GHRHR, GNPDA1, CRHR1, GTSE1, C5AR2, RABGGTA, RANBP1, ING2, CLN8, CDCA8, ZNF550,
KLHL35, DEFB126, KIF2C, TBL1Y, NSUN7, CRACDL, FARS2, INTS3, ASMTL-AS1, NSD2, BCAP29, COG2, GAS8-AS1, NEUROD2, NRAS, RAI1, STRN3, CIAO1, SYT12, AZGP1P1, H2AC15, NOS1, SHMT1, SSX2IP, MIF,
RPS10, ZHX3, UCHL5, OR52A1, RNF14, EXTL1, FN3K, RPS15, FAM106A, NCKIPSD, S1PR5, RBM19, RPL10, CMA1, RRM2, SZT2, CCDC92, CAT, LRIT1, DGCR5, CLTCL1, ABCF2, GNG13, SLC25A4, RPS13,
CYP2A7P1, SEC24D, ZNF821, CDYL, ERCC8, MINDY2, HEYL, ZMAT5, L2HGDH, SCIN, GNAT2, FOXM1, OPN1SW, DDX19A, HDAC3, RBMXL2, PLEKHA6, NPFFR1, RNF41, PRPF31, EIF5, HAO1, CDKN2D, WDR59, ADCY9

Gene set: TAOK3 knockdown 96h HT29
